Gene set: AW-15-2439_0.1uM
Species: Homo sapiens
Database: Harmonizome dataset NIBR DRUG-seq U2OS MoA Box Gene Expression Profiles
Description: Dose=0.1uM, 4-(Naphthalen-1-yl)-2-aminothiazole, 5-HT2B Antagonists targeting HTR2B (Novartis, 151342)
Link: https://pubchem.ncbi.nlm.nih.gov/compound/151342
Set type: drug perturbation
Association: gene-drug perturbation associations by differential expression of gene following drug perturbation
Measurement: gene expression by RNA-seq

Increased expression (1):
- TIMM8B (translocase of inner mitochondrial membrane 8 homolog B)
